Gene list: BRD-K88003497
Species: Homo sapiens
Database: Harmonizome dataset LINCS L1000 CMAP Chemical Perturbation Consensus Signatures
Set type: small molecule perturbation
Association: gene-small molecule associations by differential expression of gene following small molecule perturbation
Measurement: gene expression by L1000 assay

Increased expression (213):
ACOT8, NRBP1, ABCA6, APCS, KNG1, REEP1, HP, ADH1B, CPB2, CDO1, GET3, NAALAD2, PDGFB, C8G, PREP, SLC19A3, AGXT, CPN2, SST, RGS14, APOC3, STK10, APOA1, AADAC, BTNL8,
SPON1, FLRT2, IBA57, F11, TM2D3, TTR, SERPINA5, IL36RN, EPPK1, TIMP2, MOB1A, ELOVL4, KPNA2, PITX3, WDR62, LGALS4, TREX2, BSG, SCN3B, CDHR5, AGPAT2, COLQ, ILK, SLC38A4, SS18L1,
SLC13A4, TOM1L2, ANKRD53, PROC, DGAT1, OASL, MXD3, FBXO24, PCK1, DPYSL3, TMA7, GUCY2C, SAMD4B, PPP5C, HACD2, UPB1, CTSD, KLK7, TERF1, GPR153, TOP6BL, TGM5, SREK1IP1, SH3PXD2A, ZMAT3,
PCDH1, TMEM259, IL22RA1, GFRA2, FAT4, ATP10B, SLC17A4, ALAS1, PIN1P1, SIRT2, CYP4F2, CALY, GBX2, SKA1, GJA8, PDPN, EPO, TNFRSF8, GRK2, SH3GL3, MAB21L2, C8B, OXT, PDE6A, MYBL2,
GPC4, ABCD1, HPR, FRMPD1, CRYBB2P1, SERPINC1, ACTN3, GJB1, TDG, ACOT7, ANGPTL8, BATF3, BORCS8, LMAN2, P2RX3, IGFBP2, AP3S1, FKTN, ILKAP, ZC3H3, HSD17B6, UBE2M, ATP1A3, CNIH4, CFHR5,
BAAT, NOVA2, GP9, PLXNB3, TNNI3, KCNQ2, NBEAL2, MYT1L, DNASE1L2, TONSL, GCNT4, THBS1, PARPBP, MAP4K2, RARG, ERI3, TMEM59L, C6, MAP4K1, JPT1, TDO2, TMEM160, ACAA2, EFNB1, ISOC1,
PTMS, ITSN1, CDSN, TMUB2, HSDL2, FXYD7, VTN, PLG, CBARP, GJA3, FOXD2, PSORS1C2, FABP1, PRPH, ITIH1, RPS6KA1, SYN1, PLA2G2A, SOX3, RBFOX1, INSL3, RARA, KANK3, STMN2, ZC2HC1A,
CCNA1, MYBPC3, A1CF, SLC9A3, YBX2, AMBP, NR1I2, MMP10, ZNRF4, CEND1, EDC3, FETUB, PKIA, RNF139, FILIP1L, RARRES2, MEG3, NAA10, CEBPA, UGT2B17, EXTL3, PLPPR4, ARHGDIG, ACTL7A, ZFTRAF1,
PRKCG, HOXD3, FADS3, CDKN1A, JAM2, EXD3, CCDC69, GFOD1, GRB2, CAPN5, ARHGAP28, CYP46A1, GSDMD

Decreased expression (152):
PYCR1, PICALM, OGFRL1, KYNU, LDHB, HLA-DMA, ARHGEF2, GSAP, ZNF280A, SOAT1, ARMCX2, KCTD14, SOCS6, SLC16A4, FARP1, GATAD1, SLC20A2, CYP24A1, ANXA1, UPF3A, VEGFA, ZSCAN18, DNMT1, KCNJ16, SPART,
KRT33B, PUM3, RBM47, ITK, GOLGA6A, VEGFC, PLCH1, LTF, RAB36, LMF1, CYP1B1, AKR1B1, FOSL1, S100A6, FAM114A1, PAPPA2, CSN1S1, CSF2RB, U2SURP, TMEM231, JAK2, BTRC, MCM9, MLPH, VPS50,
GCNT2, PIK3C3, HIF1A, KLRB1, TCF7L1, WWOX, PLPP3, TGFA, LRP5L, TRIM44, LDOC1, OGFOD2, ACTR3B, CLEC4A, LARP6, MOCOS, HLA-DMB, APBA2, KHNYN, SALL1, NOTCH2NLA, COLGALT2, FHIT, REXO2, EPS8L1,
GNAT3, POFUT2, TPCN1, GALNT7, ELK3, PLAA, DNAI7, RBM28, MFSD1, NELFA, SLC24A1, ARHGAP22, AMPD3, HGSNAT, RIPK2, S100A11, ERMAP, TSPOAP1, TLR1, CHST2, EVC, DENND4A, LAMA1, C2CD3, IQCK,
CAPN6, TMEM258, G6PC2, TESMIN, POU2AF1, NBPF10, THADA, TPTE, ATG14, SSX1, CD63, SLC25A36, CSTF2, SENP7, VPS11, CROCCP2, NOP10, INSL4, VPS35L, CDCP1, PDGFC, PLAUR, SMAGP, MCF2L, ZNHIT6,
KYAT1, DNAI4, PROM1, CYP2F1, PHKA1, ABCC10, JCHAIN, DUSP4, PTER, MEAK7, BTN3A2, METTL9, GRIA2, MAGI2, HDDC2, SLC25A37, RPAP3, ORAI3, LINC00472, CFAP45, STK39, GLRB, CPED1, ADAM9, DRAP1,
ZNF253, ALOX5
